Organism: Homo sapiens
Source: Harmonizome dataset NIBR DRUG-seq U2OS MoA Box Gene Expression Profiles
Set type: drug perturbation
Association: gene-drug perturbation associations by differential expression of gene following drug perturbation
Measurement: gene expression by RNA-seq

Increased expression (184):
RPLP2, RPS11, RPL13A, PDLIM4, MRPL13, RPL28, RPS19, RPS18, APRT, RPL18, GUK1, HRNR, ZNF593, RPL3, RPL7A, S100A10, GAS6, SLC33A2, MPG, KRT17, RACK1, KRTAP2-3, PSORS1C1, CD59, RPL18A,
C19orf33, SDC4, RPS7, ALOX5, RPL15, RPL19, FRMD6, UBA52, RPL36, EEF1D, RPL4, PLXNB2, BAX, SSR3, RPS2, CCND2, CUEDC2, TRNP1, RPL12, MZT2B, DDOST, RPL5, COMT, TSPAN4, NOP53,
PHC2, SLC25A37, TIMP1, SURF1, SLC39A13, CD63, ITGA3, RPS15, HCFC1R1, RPS10, C6orf15, PGP, PMEPA1, RPLP1, SCD, RPL37, RNF145, CD44, ITPA, SERF2, RPL10A, ITM2C, RPL8, FAU, DNPEP,
COMMD6, PEX39, NAT9, EIF3F, SMIM29, TAGLN, PSMG4, CPNE1, TSTD1, SLC25A6, IMP4, GPC1, COX6B1, RPS9, TRIM25, HMGCL, BCL2L1, P4HTM, SSR4, TMEM134, RHBDD2, EEF1A1, MZT2A, AUP1, EIF3L,
DPM3, PPIB, EHD1, LOXL1, RPL37A, NBEAL1, RPL38, VMA21, CST3, APH1A, GPR176, RPS3, EEF1B2, RPLP0, RPL29, POLR1D, GRHPR, GRINA, SMDT1, SYCE1L, AKR1A1, VPS28, RBP1, PLCD3, ATOX1,
TRAPPC6A, LEPROT, EXD3, RPS27, SLC67A1, NME1-NME2, FAAP20, TAF10, SIGMAR1, CLEC11A, OXLD1, EFHD2, CDPF1, ABCC3, IMPDH2, NDUFS3, PSMB8, PEX10, DCBLD2, SLC25A3, RPL34, RPL23, SMIM19, ZDHHC24, PEA15,
FOSL1, LEMD1, BEST4, LAYN, NOXA1, NENF, DMD, ZNF581, APEH, DALRD3, FAM234A, RPL35A, TMEM38A, WWC3, CCL4L2, CD151, RPS16, RPP25L, GPAA1, SAMD4A, DOK5, RPL30, PARD6G, RPSA, PARP6,
ZNHIT1, MVP, TXNRD2, S100A6, MBOAT7, SERPINA1, CHPF, NT5C, RPL32

Decreased expression (218):
RRM2, DHRS2, TPM1, PMF1-BGLAP, HNRNPD, TPI1, STMN1, EIF4EBP1, ID3, HNRNPAB, MAGED1, SERPINH1, SMARCB1, MTHFD2, PDXK, LAGE3, PTMA, JPT1, ACTG1, DDIT4, PRDX1, CCT7, CENPM, MYEOV, ADI1,
POTEF, TUBB, PSMD8, TUBA1B, CSE1L, UBAP2L, TRA2B, HAX1, CDC45, PNPLA2, UQCC2, CHAC1, HSP90AB1, TIMCC, PSMC3, HSPB1, ELAVL1, CAMK1, AP1M2, PPIE, POLE4, SFPQ, RNF5, PHF19, EIF4G2,
HEXIM1, CAV1, NDUFS2, MEPCE, DCPS, ATP6V0C, FHOD1, PTS, CTPS1, HSD17B4, APOBEC3B, PRELID1, INTS4, MLLT11, CRYAB, KPNB1, TUBB4B, ST3GAL5, CALM2, PDZD2, CKB, HNRNPA2B1, SMPDL3B, PDLIM1, PPP1CA,
SIVA1, RNF138, SRSF2, TFDP1, RPL22L1, MARCKSL1, CRABP2, LSM7, KTN1, POLA2, CEBPB, SPAG7, MCM7, PRAME, PFDN1, ECHS1, RBMS3, FUS, HNRNPK, YWHAH, CHD4, DNAJC5, MAP3K7CL, TOP2A, CEP76,
USP39, XRCC6, SLC25A21, MCRS1, PHGDH, UBE2C, PEF1, TARBP2, NUDT15, DPP3, HNRNPDL, ANO2, PPP1R11, STON2, COL1A1, HSH2D, DNAJC9, PSPH, XPO1, RBM3, LDHA, UNC13B, ZCCHC17, RAB26, SUN3,
LONP1, NPM1, SKA2, GRIPAP1, HNRNPH1, GTF3C6, MRPL54, LUC7L3, GTPBP3, RABIF, SSRP1, ENO1, CMSS1, EIF1, SLC38A2, URI1, CALR, FGF21, FAM107B, SMC4, GPT2, TFRC, MRGBP, ANP32E, DNAJC8,
CUTC, EXOSC8, HSPA9, CDC6, KRT10, RBX1, SAP130, MRPL30, CKAP5, CCL26, BCAS4, CXXC5, CS, TMED1, MCM3, TMEM109, RBM8A, SVBP, BIRC5, HCFC1, TMEM268, YWHAQ, HIP1, SRSF3, TMSB4X,
SAFB, DNAJC15, DTL, CENPH, TMPO, BAIAP2L1, NPLOC4, NCOA3, CITED2, TLK2, HDAC5, MAF1, C12orf57, CCDC167, ZNF740, BUD31, SNRPN, MRPS10, MAP1B, PTRHD1, RNF11, TBPL1, TMCC2, SPAG5, ADGRG1,
ZSCAN2, HNRNPA1, DNLZ, RBM28, SEH1L, KNSTRN, DNAJA4, EIF5, MRPL48, MELK, ZDHHC16, ADRM1, MORF4L1, SRSF1, LANCL2, MPDU1, LAMTOR5, CYREN

Gene list: BD-66-QO48_10uM
Dose=10uM, 2-[[1-Cyclopentyl-5-[1-(Oxetan-3-Yl)piperidin-4-Yl]pyrazol-3-Yl]amino]pyridine-4-Carbonitrile, DLK Inhibitor targeting MAP3K12 (Novartis, 91936970)
Link: https://pubchem.ncbi.nlm.nih.gov/compound/91936970
